Gene set: vorinostat-2680
Species: Homo sapiens
Database: Harmonizome dataset CMAP Signatures of Differentially Expressed Genes for Small Molecules
Set type: small molecule perturbation
Association: gene-small molecule associations by differential expression of gene following small molecule perturbation
Measurement: gene expression by microarray

Increased expression (99):
- AAMDC (adipogenesis associated Mth938 domain containing)
- ALDH8A1 (aldehyde dehydrogenase 8 family member A1)
- AREG (amphiregulin)
- ARG2 (arginase 2)
- ARHGAP29 (Rho GTPase activating protein 29)
- ARHGEF3 (Rho guanine nucleotide exchange factor 3)
- ARMC9 (armadillo repeat containing 9)
- ASMTL (acetylserotonin O-methyltransferase like)
- ATP1B1 (ATPase Na+/K+ transporting subunit beta 1)
- CD59 (CD59 molecule (CD59 blood group))
- CEP70 (centrosomal protein 70)
- CPM (carboxypeptidase M)
- CREB3 (cAMP responsive element binding protein 3)
- CREB3L1 (cAMP responsive element binding protein 3 like 1)
- CRISPLD2 (cysteine rich secretory protein LCCL domain containing 2)
- CSRNP2 (cysteine and serine rich nuclear protein 2)
- CSRP2 (cysteine and glycine rich protein 2)
- CTNNA1 (catenin alpha 1)
- CXADR (CXADR cell adhesion molecule)
- CYFIP2 (cytoplasmic FMR1 interacting protein 2)
- CYRIA (CYFIP related Rac1 interactor A)
- DAAM1 (dishevelled associated activator of morphogenesis 1)
- DDAH2 (DDAH family member 2, ADMA-independent)
- DNAJC6 (DnaJ heat shock protein family (Hsp40) member C6)
- DOCK4 (dedicator of cytokinesis 4)
- DSP (desmoplakin)
- ECI2 (enoyl-CoA delta isomerase 2)
- EFNA4 (ephrin A4)
- EFNB2 (ephrin B2)
- ELOVL4 (ELOVL fatty acid elongase 4)
- EPAS1 (endothelial PAS domain protein 1)
- EPHB2 (EPH receptor B2)
- F11R (F11 receptor)
- FAM89B (family with sequence similarity 89 member B)
- FUCA1 (alpha-L-fucosidase 1)
- GCH1 (GTP cyclohydrolase 1)
- GK3 (glycerol kinase 3)
- GRK5 (G protein-coupled receptor kinase 5)
- GSDMB (gasdermin B)
- H1-0 (H1.0 linker histone)
- HERC5 (HECT and RLD domain containing E3 ubiquitin protein ligase 5)
- HEY1 (hes related family bHLH transcription factor with YRPW motif 1)
- IFI6 (interferon alpha inducible protein 6)
- ITIH4 (inter-alpha-trypsin inhibitor heavy chain 4)
- KIAA0513 (KIAA0513)
- KIF3A (kinesin family member 3A)
- KIF5C (kinesin family member 5C)
- LPIN1 (lipin 1)
- MAP3K9 (mitogen-activated protein kinase kinase kinase 9)
- MARCKS (myristoylated alanine rich protein kinase C substrate)
- MCOLN1 (mucolipin TRP cation channel 1)
- MPZL1 (myelin protein zero like 1)
- MTCL1 (microtubule crosslinking factor 1)
- MTSS1 (MTSS I-BAR domain containing 1)
- MYBL1 (MYB proto-oncogene like 1)
- NBEA (neurobeachin)
- NCAM1 (neural cell adhesion molecule 1)
- NEU1 (neuraminidase 1)
- NHERF1 (NHERF family PDZ scaffold protein 1)
- OAZ2 (ornithine decarboxylase antizyme 2)
- PALLD (palladin, cytoskeletal associated protein)
- PCDH9 (protocadherin 9)
- PCNX2 (pecanex 2)
- PDE4DIP (phosphodiesterase 4D interacting protein)
- PFN2 (profilin 2)
- PGBD5 (piggyBac transposable element derived 5)
- PKIG (cAMP-dependent protein kinase inhibitor gamma)
- PLS1 (plastin 1)
- POGLUT2 (protein O-glucosyltransferase 2)
- POLB (DNA polymerase beta)
- POU4F1 (POU class 4 homeobox 1)
- PRKAR2B (protein kinase cAMP-dependent type II regulatory subunit beta)
- RFPL3S (RFPL3 antisense)
- RGL1 (ral guanine nucleotide dissociation stimulator like 1)
- RIMS3 (regulating synaptic membrane exocytosis 3)
- RND1 (Rho family GTPase 1)
- RUBCNL (rubicon like autophagy enhancer)
- SCML1 (Scm polycomb group protein like 1)
- SERPINB9 (serpin family B member 9)
- SERPINI1 (serpin family I member 1)
- SLC25A44 (solute carrier family 25 member 44)
- SNN (stannin)
- SRR (serine racemase)
- STXBP1 (syntaxin binding protein 1)
- TBC1D16 (TBC1 domain family member 16)
- TECPR2 (tectonin beta-propeller repeat containing 2)
- TESK2 (testis associated actin remodelling kinase 2)
- TRAFD1 (TRAF-type zinc finger domain containing 1)
- TSPAN13 (tetraspanin 13)
- TSPAN4 (tetraspanin 4)
- TUBB2A (tubulin beta 2A class IIa)
- TUFT1 (tuftelin 1)
- TULP3 (TUB like protein 3)
- ULBP2 (UL16 binding protein 2)
- WDR19 (WD repeat domain 19)
- WIPI1 (WD repeat domain, phosphoinositide interacting 1)
- ZC2HC1A (zinc finger C2HC-type containing 1A)
- ZER1 (zyg-11 related cell cycle regulator)
- ZSWIM8 (zinc finger SWIM-type containing 8)

Decreased expression (99):
- FGR (FGR proto-oncogene, Src family tyrosine kinase)
- TARP (TCR gamma alternate reading frame protein)
- H2AC14 (H2A clustered histone 14)
- CD244 (CD244 molecule)
- P2RY2 (purinergic receptor P2Y2)
- SLC29A2 (solute carrier family 29 member 2)
- TRAC (T cell receptor alpha constant)
- ACVR2B (activin A receptor type 2B)
- CBFA2T3 (CBFA2/RUNX1 partner transcriptional co-repressor 3)
- TMED1 (transmembrane p24 trafficking protein 1)
- RNF125 (ring finger protein 125)
- RHOBTB1 (Rho related BTB domain containing 1)
- NFE2 (nuclear factor, erythroid 2)
- TLCD3A (TLC domain containing 3A)
- LMNB1 (lamin B1)
- P2RY6 (pyrimidinergic receptor P2Y6)
- MOCOS (molybdenum cofactor sulfurase)
- CD14 (CD14 molecule)
- RCN1 (reticulocalbin 1)
- FADD (Fas associated via death domain)
- CXCL8 (C-X-C motif chemokine ligand 8)
- KEAP1 (kelch like ECH associated protein 1)
- ADNP (activity dependent neuroprotector homeobox)
- TRIB3 (tribbles pseudokinase 3)
- GPR18 (G protein-coupled receptor 18)
- C11orf21 (chromosome 11 open reading frame 21)
- LYL1 (LYL1 basic helix-loop-helix family member)
- ATP8B4 (ATPase phospholipid transporting 8B4 (putative))
- COLGALT2 (collagen beta(1-O)galactosyltransferase 2)
- DENND2D (DENN domain containing 2D)
- GSE1 (Gse1 coiled-coil protein)
- ZNF573 (zinc finger protein 573)
- CLEC5A (C-type lectin domain containing 5A)
- TBL1XR1 (TBL1X/Y related 1)
- GFI1 (growth factor independent 1 transcriptional repressor)
- PLAU (plasminogen activator, urokinase)
- FAR2 (fatty acyl-CoA reductase 2)
- PON2 (paraoxonase 2)
- NOD1 (nucleotide binding oligomerization domain containing 1)
- GPR183 (G protein-coupled receptor 183)
- IL4R (interleukin 4 receptor)
- APOBR (apolipoprotein B receptor)
- ZEB2 (zinc finger E-box binding homeobox 2)
- NETO2 (neuropilin and tolloid like 2)
- ZHX2 (zinc fingers and homeoboxes 2)
- GRAMD1B (GRAM domain containing 1B)
- ERMAP (erythroblast membrane associated protein (Scianna blood group))
- HLX (H2.0 like homeobox)
- ZC3H4 (zinc finger CCCH-type containing 4)
- PRDM13 (PR/SET domain 13)
- CYTIP (cytohesin 1 interacting protein)
- BATF3 (basic leucine zipper ATF-like transcription factor 3)
- RCBTB2 (RCC1 and BTB domain containing protein 2)
- DEAF1 (DEAF1 transcription factor)
- CTCF (CCCTC-binding factor)
- FCGR1BP (Fc gamma receptor Ib, pseudogene)
- TRPM2 (transient receptor potential cation channel subfamily M member 2)
- RBM23 (RNA binding motif protein 23)
- TNF (tumor necrosis factor)
- PPRC1 (PPARG related coactivator 1)
- MS4A6A (membrane spanning 4-domains A6A)
- WT1 (WT1 transcription factor)
- UCK2 (uridine-cytidine kinase 2)
- KBTBD11 (kelch repeat and BTB domain containing 11)
- ZNF692 (zinc finger protein 692)
- ARHGAP45 (Rho GTPase activating protein 45)
- NUDT15 (nudix hydrolase 15)
- LAIR1 (leukocyte associated immunoglobulin like receptor 1)
- SARS2 (seryl-tRNA synthetase 2, mitochondrial)
- MEIS2 (Meis homeobox 2)
- BDH1 (3-hydroxybutyrate dehydrogenase 1)
- MCM9 (minichromosome maintenance 9 homologous recombination repair factor)
- DOK2 (docking protein 2)
- NFKB1 (nuclear factor kappa B subunit 1)
- CACNA2D3 (calcium voltage-gated channel auxiliary subunit alpha2delta 3)
- TMEM268 (transmembrane protein 268)
- CCL2 (C-C motif chemokine ligand 2)
- MYC (MYC proto-oncogene, bHLH transcription factor)
- JADE1 (jade family PHD finger 1)
- TRMT2B (tRNA methyltransferase 2B)
- IFNGR2 (interferon gamma receptor 2)
- MEPCE (methylphosphate capping enzyme)
- RPS6KA4 (ribosomal protein S6 kinase A4)
- PTPN7 (protein tyrosine phosphatase non-receptor type 7)
- PMF1 (polyamine modulated factor 1)
- LTB (lymphotoxin beta)
- PEF1 (penta-EF-hand domain containing 1)
- SPR (sepiapterin reductase)
- TRIM8 (tripartite motif containing 8)
- NMI (N-myc and STAT interactor)
- XAF1 (XIAP associated factor 1)
- PTPN6 (protein tyrosine phosphatase non-receptor type 6)
- FES (FES proto-oncogene, tyrosine kinase)
- RGS19 (regulator of G protein signaling 19)
- CEBPE (CCAAT enhancer binding protein epsilon)
- CASD1 (CAS1 domain sialic acid O acetyltransferase 1)
- TASL (TLR adaptor interacting with endolysosomal SLC15A4)
- SNHG3 (small nucleolar RNA host gene 3)
- ZNHIT2 (zinc finger HIT-type containing 2)
